Crohn's disease DOID-8778 human GSE6731 sample 757
Homo sapiens, Enrichr library Disease Perturbations from GEO

Study: GSE6731
Set type: genes differentially expressed in disease samples or models against controls
Resource: http://www.ncbi.nlm.nih.gov/geo/

Up-regulated or higher (230):
AASS, ABHD3, ACAT2, ACO2, ACSM1, ACTN2, ADAM2, ADM, ADTRP, ALAS1, ANPEP, ARFGAP3, ARHGEF17, ARHGEF18, ATM, ATP5F1B, ATP5PB, BCL2A1, BTN3A2, C3AR1, CALCR, CASP1, CASP5, CASP7, CCL20,
CCR6, CD27, CD3D, CD55, CD69, CDH18, CFHR4, CORO1A, CR1, CR2, CRISP3, CRK, CSF2, CSRP2, CTSA, CTSS, CXCL1, CXCL11, CXCL2, CXCL6, CXCL8, CXCL9, CYB561, CYB5A, CYP2B6,
DCAF4, DDX27, DDX3Y, DEFA5, DEFA6, DEPP1, DHX34, DKFZP547J0410, DLX4, DNA2, EIF1AY, EIF2B1, ELOVL2, EML1, EPO, EXOC3, FABP2, FABP6, FAM153B, FAM50B, FCGR3A, FOLH1B, FRMPD4, FUS, FUT4,
G0S2, GADD45A, GBP1, GLYAT, GP1BA, GRM8, GSTA1, GTF2H2B, GTF2H2C, GUSBP3, GYS2, GZMA, H2AC18, HBA1, HBB, HBG2, HCAR3, HCP5, HDGFL3, HFE, HLA-DMA, HLA-DMB, HLA-J, HSD3B2, ICAM1,
ID2, IFT140, IGHG4, IL18, IL1RN, IRX5, ISG20, ITGBL1, KCNA4, KCNS3, KIAA0894, KIR2DS5, KLRD1, KRT83, L3MBTL1, LAMA1, LCN2, LCP1, LILRA1, LINC00588, LOC1720, LRRN3, MADCAM1, MAFF, MBL1P,
MCAM, MEP1B, MKNK2, MLLT11, MMP12, MMP9, MMRN1, MPO, MSH3, MT2A, MVP, MYDGF, MYF5, MYH15, MYL12A, NAMPT, NCKAP1L, NDRG1, NDUFAF1, NIPAL3, NLGN4Y, NOL4, NR0B1, NUDT4, OLFM4,
ONECUT1, PCBP1, PCK2, PDZK1IP1, PEPD, PEX14, PHACTR1, PHEX, PHLDA1, PHLDA2, PI15, PIAS4, PLAAT3, PLAAT4, PLIN2, PLXDC1, PNLIPRP1, PNLIPRP2, POFUT1, POU1F1, POU2AF1, PP14571, PPP6R1, PSG1, PSKH1,
PSMB10, PSMB8, RASA3, RASSF8, RBM8A, REG1A, REG1B, REG3A, REPS1, RFPL1S, RGS3, RHBDF1, RPP38, RPS4Y1, S100A8, S100A9, SAA1, SBSPON, SCAMP5, SCN5A, SEC61A1, SECTM1, SELL, SERPINA1, SERPINA7,
SFN, SLC25A26, SLC5A12, SOAT2, SPAG7, SPATA31C2, SPDEF, SPTA1, SSX1, SSX5, STAT3, STK11, SUSD6, TAPBP, TCP1, TMPRSS2, TMSB10, TNNI2, TPD52L2, TPTEP1, TRIM10, TTLL4, TUBB2A, UBD, UGT2B15,
UGT2B17, WIF1, WSCD2, WWOX, ZBTB43

Down-regulated or lower (370):
ABCA8, ACSM2A, ACTA2, ACTG2, ACTR2, ADAM28, ADAMDEC1, ADAMTSL3, ADCY7, ADD3, ADGRL3, AGGF1, AGO2, AK4, AKAP12, AKR1C1, ANK3, ANKRD12, ANXA3, ANXA5, AP1S2, AP2B1, ARFIP1, ARHGAP5, ASCC3,
ATIC, ATP2C1, AUTS2, BBX, BICC1, BICRAL, BMI1, BMP2K, BNIP3L, BPTF, BTBD3, C1S, C6orf62, CA7, CABP1, CALD1, CALU, CAMSAP2, CAPZA2, CASP3, CCDC6, CCN1, CCN2, CD2AP, CDH11,
CDK14, CDS1, CEP152, CEP350, CFH, CFHR1, CHD1, CHD9, CHMP2B, CILK1, CLASP2, CLCN3, CLDN8, CLEC3B, CLIC4, CNN1, CNN3, COL10A1, COL15A1, COL1A2, COL3A1, COL5A2, COPG2IT1, COX20, CPE,
CREB1, CRIP1, CRY1, CSPG5, CUL2, CUL3, CUL5, CXADR, CYAT1, CYLC2, DACH1, DARS1, DDX17, DICER1, DLC1, DLEU2, DMD, DNAJC3, DPYSL2, DPYSL3, DSC2, DSTNP2, DUT, E2F3, EDNRB,
EEA1, EID1, EIF1AX, EIF2S3, EIF4G3, EMP1, ERP44, ETV1, EVI5, EXO1, EXTL2, FAM169A, FERMT2, FGF9, FHL1, FN1, FOXA2, FOXF1, FOXF2, FPGT, FRMD4B, FRZB, FUBP3, FYB1, G3BP1,
GAS2, GBE1, GGTLC2, GINS1, GJA1, GLI3, GNAQ, GNG11, GOLIM4, GPC4, GPD2, GPM6B, GTF2H1, GTF2H3, H4C3, HAPLN1, HAVCR1, HLA-DQA1, HMGCS1, HNF4G, HNRNPK, HNRNPR, HOMER1, HOXA10, HOXA2,
HSD17B6, HSD17B8, ID4, IL1R1, IL6ST, IL7, IRAK3, ISCA1, ISL1, ITM2A, JRKL, KANK1, KAT6B, KCTD12, KDM5A, KIF20B, KIF5B, KL, KLF5, KRR1, LAMA4, LGALS1, LILRB1, LIMS1, LINC00869,
LMNB1, LOC100505643, LOC100510023, LPAR1, LUM, MAGEB1, MAP3K7, MARCKS, MATN2, MBL2, MBNL2, MDFIC, MMUT, MNDA, MON2, MTF2, MTR, MTSS1, MYCBP2, MYH11, MYO1B, MYOF, NAB1, NAP1L1, NBN,
NCOA3, NDUFA9, NEAT1, NECTIN3, NEDD4, NEK7, NELL1, NID1, NIPBL, NORAD, NPTN, NR1D2, NRAS, NRIP1, NT5E, NUTF2, ORC2, OSBPL8, P2RY1, P2RY14, PABPN1, PALLD, PALM2AKAP2, PANK3, PAPSS1,
PBX3, PCDHA9, PCMTD2, PDE3B, PDLIM3, PDS5A, PDS5B, PDZRN3, PER2, PEX12, PFKM, PGAP1, PIK3CA, PIK3R1, PIKFYVE, PJA2, PKN2, PKP2, PLA2G4A, PLOD2, PLP1, POLR1F, POSTN, PPIG, PPIP5K2,
PPM1B, PPP1R12A, PPP3R1, PRKACB, PRKAR2B, PRKCI, PRNP, PROS1, PSG3, PTMA, PTN, PTOV1-AS1, PTP4A2, PTPRO, PTPRR, QKI, R3HDM1, RANBP1, RAPGEF5, RBM3, RCAN2, RECQL, RGL1, RGS13, RMND5A,
RO60, RPN1, RPS5, RPS6KA5, RSBN1, RTF1, SATB1, SC5D, SEL1L, SERPINB7, SERPINE2, SFRP1, SI, SKIC3, SLC33A1, SLC4A7, SLK, SMAD5, SMARCE1, SMC4, SMG1, SMG1P5, SMPDL3A, SMURF2, SNAP25,
SNCA, SNHG29, SNX13, SOSTDC1, SP3, SPAG9, SPARC, SPARCL1, SREK1, SRR, SRRM1, SSX4, STEAP1, STMN2, SULT1B1, SUMO4, SUPT20H, SYNE2, SYNJ2, TACC1, TADA2A, TAF7, TAGLN, TANK, TCAF1,
TFF1, TGFBI, THOC2, THOC5, TIPRL, TMEM123, TMEM47, TMPO, TNFRSF9, TOPORS, TOX3, TRIM2, TRIM9, TUBA1A, TUBG1, UBQLN2, UBXN4, UGT2B7, UGT8, USP10, VCAN, VEZF1, VPS13A, VPS4B, WDFY3,
WDR47, WEE1, WFDC2, WRN, WWTR1, XIST, ZBTB20, ZC3H13, ZEB1, ZEB2, ZFP36L1, ZFX, ZMYM2, ZNF117, ZNF273, ZNF292, ZNF32, ZNF354A, ZNF43, ZZZ3
